Genes Up-Regulated In Expression In Skeletal Muscle Of HSALR 20B Myotonic Dystrophy Mice GSE24920
Homo sapiens, Enrichr library HDSigDB Human 2021

Study: GSE24920
Set type: gene signatures collected for Huntington's disease research
Resource: https://www.hdinhd.org/

Genes (1951):
RAP1A, ASRGL1, MAN1A1, RAB11FIP5, FEM1B, TAX1BP1, DNAJC18, QSOX1, CERS2, TCEAL3, CAPN15, RPS23, PDXDC1, MMP11, JUND, MED9, DDX50, APOBR, SPSB4, LRRCC1, PPP3CB, MRPL48, LZTFL1, SH3BGRL, RPL37A,
TSEN2, AACS, PDK3, RPS11, CCT4, IL2RG, BICRA, SHISA5, XIRP1, HNRNPCL4, RPL5, TSPAN13, ZNF526, HMGB2, CUL7, TMEM183BP, SNHG10, IRAK1, KIAA1217, RNF38, RSRC2, MORF4L2, GPSM2, HNRNPR, KCNC2,
ABI1, ABTB2, HIVEP3, ATP6V0D1, CANX, CXCL1, GLIS3, TBL2, SARNP, DBI, LAMTOR1, GABARAPL3, CAMK2N2, CGREF1, WRNIP1, OSBPL8, UCP2, DRC9, CPQ, CMPK1, SIKE1, SNAP47, GOLM2, MSS51, FBXO17,
CFDP1, CRIP3, RTN3, RPS10, RPL14, ARL8A, EDIL3, KLHL29, HNRNPD, CRYAB, PTPRO, ANXA1, UTP6, BAX, LAMC2, TTC7A, CSNK1G3, SNX1, ARL6IP5, AP1S1, SGCG, TRIR, TMEM181, SERPINA1, RPS21,
VSIG4, MAPKAPK5, RPL9, SLC44A4, TMEM41B, PUM3, COPA, MTHFD2L, RASSF5, B9D1, CHMP1B2P, LARP4, CDC73, DPY19L3, NINJ1, IGBP1C, CAPG, KLF13, UBE2V2, CAST, HOOK3, ARRDC4, IGF2R, STEAP4, RPS19BP1,
RO60, RAB40A, STX11, EIF1AX, PF4V1, RNASE4, TSPAN5, CLCN6, CFD, PLSCR4, PHLDA3, SRD5A3, CEP89, TCF12, MYOG, RPS8, VPS4B, ENC1, ZNF394, KXD1, CYTH3, ANK3, ZNF99, SPIRE1, GRN,
EIF5A2, RPL36, GSPT1, TRNT1, GPR6, ATXN10, GGA2, EXOSC10, ROM1, NUDT21, UBA5, NSMCE2, SLC1A1, COL7A1, HNRNPF, ATP6V1C1, SMIM14, RPRD1A, ATF4, DDO, TGFBI, SSB, UGT1A1, NOX4, NCF2,
RPS28, MYF5, RBM14, RABGAP1L, UBE2H, PIK3R1, MANEA, LOXL1, ZDHHC20, USP13, AIRN, METTL15, UCHL1, GPR137B, RHBDF1, ITGB1, EDN1, RFX7, NSDHL, NXPH2, EMC8, CLK2, PDPK1, SDCBP, CPPED1,
CLDN34, GSDME, SNHG8, TOR3A, TPP2, ATP1B4, MEG3, SRP54, TMED7, IFITM1, GPR146, IFNGR1, MYLK, SLK, RASSF4, TJAP1, SAP30, SEC61B, TMED7-TICAM2, EIF1AY, FKBP7, NIN, FOXO3, HSPB1, FHL1,
RAPGEF6, CPNE2, YIF1A, ABHD18, PRPF40A, STIL, PDE5A, LIPA, VAMP4, ELOVL1, FUS, GRIA2, ADRA2A, USF2, ANP32E, OSTC, GGNBP2, YIPF4, IQGAP1, PTPN14, LYSMD3, VAT1, PAQR7, CCL15, PLEKHO1,
VIPAS39, UBN2, AMN1, STK26, SEC16A, RNH1, SDAD1, TUBB2A, SDF4, HELB, NTAQ1, CD2BP2, PACRG, ARL8B, FBXL16, LRRC58, TMED9, CORO7, MT2A, SPATA13, SNHG16, PARD3, COG3, AP2S1, FRMD4A,
PLA2G12A, RETN, MFSD1, SLC31A1, GNG4, VASH2, IL2, DNAJC3, JKAMP, CD68, CXCL10, IFITM3, RPL17, DTL, FKBP5, GTF3C3, IFI35, CBL, CAMTA1, REEP3, PDE3B, TXNDC9, NSA2, PIGO, UBE2Q1,
F2R, CACNG1, DCK, CYLD, ZBTB7A, TRIM2, SPIDR, FAABTP, GNAL, UBL5, SH3PXD2A, GPC4, DYNLL1, PIGQ, SERPINB1, WIPF3, RRAS, HNRNPA1, GDA, ZNF333, INO80, SLC38A2, PPFIBP1, STON1-GTF2A1L, GAREM1,
C2CD5, VOPP1, TCEAL8, BIRC5, SNX8, RPL12, TH, NMB, C1GALT1, CAPZA1, CHM, PIANP, HYOU1, KIF22, RPS6KA6, ALKBH1, F13A1, CRLF1, EIF4A1, RPL22, RBM39, TM9SF4, ITGA8, RPS9, TCEAL5,
ST8SIA6, SELENOF, BAD, PGD, TVP23B, ZDHHC13, LILRA2, MYO1A, ENAH, POLD3, SYBU, PTPN18, SMAD5, KBTBD12, IGBP1, LMOD2, INCA1, ELN, KLHL2, TENT5A, HNRNPDL, HARS1, TIAM2, NUDT16L1, DYNLT3,
GZMH, ZHX3, TMED10, FMN1, TBC1D14, RETNLB, EMP1, RPS25, DPYSL2, PGRMC1, PKIG, EEF1B2, AMIGO2, HNRNPA1L2, SNRPE, DDX39A, ABCA5, ARIH1, SCN2A, EIF2S3B, RPS3, CDIPT, MAGEB6, HSPA4, DPM2,
IPO9, NUDT16, EPS15, TNXB, PGAM4, TGFBR3, IFNAR2, ZBTB8A, FBP2, SAT1, MS4A4E, DGAT1, DSTYK, BMPR1A, PIAS3, GLB1L2, UBE2L5, CCDC88A, SPRY2, ZNF606, KHSRP, YWHAB, TPBG, DOP1A, DDAH2,
H2AJ, PCSK5, WDR37, CCDC163, CCL23, HMGA2, SHMT1, STK17B, SNHG3, RNF103, TUBA1B, CASP3, GNG2, RPL26L1, RAB40B, ASPH, STOX2, YY2, PAFAH1B2, DAB2, ESD, ARFGEF2, PTPRD, MED14, LBH,
LRCH1, RPL37, VPS53, CCDC80, DNAJC17, SIN3A, SELENOS, AMHR2, OSBPL11, DEFA5, DRAM1, HP, PFDN2, ARMC10, IRAK2, TMEM191C, SLN, TMEM203, NOL4, SIPA1L3, RBPJ, GPER1, GP1BB, RPL34, ABHD2,
RPSA2, TDRP, CYP4F3, RPL21, PDSS1, PLSCR1, DAZAP1, PDE10A, ARL15, TSR2, GLE1, FAM76B, MED13, UAP1L1, AFG2A, ACTR3, IGHA1, POPDC3, UGT1A3, CYP2E1, USP28, CNDP2, TTC9, RPS7, SERPINB6,
NIPSNAP3A, ANKRD54, ISCA2, FGD4, PDCD6, WDFY3, CCDC141, ACKR3, CSPG4, YTHDF3, HSP90B2P, ZNF106, CFLAR, PAFAH1B1, YOD1, C1QB, PTPN22, LMNA, PDCL, BZW1, GNS, STAM, FIRRE, EMP2, TMEM185B,
PIGK, MGP, DENND5A, RNF4, DNAJA4, AKT3, GCNT2, SPRED1, RAB8B, YWHAQ, MAP2K3, BMPR2, MEX3B, ASXL1, PTGIR, SRSF7, DPH3, RMP64, NCKAP1, RPS20, NTAN1, ANKRD46, KIAA0513, ORMDL2, RBBP4,
PDGFRB, DDX56, OCIAD1, SSRP1, CNTNAP4, CKAP4, ANG, ZC3HAV1, RPL3, HPCAL1, ANKRD13A, TMEM165, ZMAT3, DISP1, SEC22B, APPBP2, SNHG5, PKP4, BRK1, LMO7, TMEM87A, SDF2L1, CFL2, TIAL1, RPL27,
MGAT5, CHCHD4, IFI27L1, ARHGAP42, CCDC71L, NCAM1, ANKRD61, CPT1A, LRP2BP, GCNT1, VCPIP1, CD276, DNAJC5, GAB2, HSPA5, CYP4V2, LNPK, NSMF, GCH1, HNRNPUL2, CYTL1, CHURC1-FNTB, CIDEA, UGCG, TMOD2,
ARFGAP3, PCF11, CYP2J2, PLA2G4A, SLC25A5, STX3, SHTN1, ALX3, NFATC1, RNF115, ABLIM1, HEATR5B, FUBP1, RPL10A, TGFBR1, SNX2, CLVS1, IWS1, SIN3B, EZR, RPL37AP8, RPS3A, H3-5, TSPO, TRPM7,
SCAI, MYOM2, MBTPS2, ENPEP, RPL23, ARMCX2, GZMB, MMRN1, CSTB, NRIP1, INTS6L, TPRA1, CORO2B, SERPINA3, SYNCRIP, SPSB2, TMEM106B, SPPL3, CSRP3, ADAMTSL5, AKR1B15, KLF5, FCN1, CD47, F3,
CD151, POFUT4, SPEG, PLD1, PLCB4, PRG4, EGFR, TMEM33, CBX4, MYBPH, ATP6V1H, STMP1, TXN, SHISAL1, FKBP2, EVI2B, RPL28, ANKRD1, INPP5F, FUBP3, MID2, HSD17B12, MEGF10, MTMR10, WIPI1,
PFDN5, YWHAZ, TAF1D, GPX1, AQP11, RLF, CGRRF1, RPL35A, USP1, SERBP1, HDGFL3, SEC23B, DMP1, DNAJB4, HHIPL1, PPIC, ESCO2, ZFPM2, PAPSS1, TMEM205, CALML4, SLC33A1, NSUN2, DIPK2A, ARL4A,
MB, AKAP13, PCDH7, YIPF1, FLRT2, KBTBD11, FHIT, SEC61A1, CDADC1, DUSP18, CD55, MAGEB6B, SRP19, TSPAN31, TMEM43, AKAP10, LCORL, L3MBTL3, CDC42SE1, MCC, CIRBP, BTF3L4, COX19, NIP7, EXPH5,
KLHL4, PTGER3, RPF2, CILP, DPT, GMPS, FAM117B, LAMP2, HAL, AHNAK2, MMP13, ERO1A, MAGEB4, ATG3, FNTB, RARRES2, VPS26A, MS4A6A, IP6K2, SLC17A5, GRAMD2B, RPS19, PHTF2, UTP15, HSF2BP,
RESF1, EBP, ACTR1B, NUMB, ZBTB22, JCHAIN, LRP11, ITGAV, STAG2, APOBEC1, RHNO1, SEC63, HPRT1, CCDC38, LNPEP, TOMM20, KDM3B, IAH1, STON1, YME1L1, UPRT, GSK3B, ARPP21, USP54, TMEM164,
DSTN, SMTNL1, SLC43A2, RND3, IL13RA1, TTYH1, FAU, XPA, FAM8A1, WDR20, HOXD8, SPSB1, CLIC4, IKBKB, APEX1, RPL39, ACAP2, RAB40AL, MLLT3, MGAT2, SOWAHC, PRKAG2, MPLKIP, TMEM38B, SCUBE2,
RPS18, TMOD3, ATP6V1A, LAMA2, BEX2, CALCA, ERGIC1, KRT18, HOXB5, UBE2G2, DHX36, VAV3, UBE2J1, RB1, VCL, NUDT5, PRR32, HMGN1, TMED2, PMM1, BTBD8, DYRK1A, ARAP2, H2AC8, PSMD4,
RPL18, CELF4, SMOC1, CYB5R3, SNX17, SACM1L, TLR4, MNDA, TP53, HMGCR, DHX9, FBL, RPS12, DCTN4, ZDHHC4, PDE8A, TBK1, MRPS34, MTMR4, USE1, RPS26P11, CDK2AP2, MIR22HG, ALG2, ACOT2,
S100A10, RPL13A, RGCC, RGS1, RPN1, DOCK11, SELENOI, RRBP1, EIF2AK3, RPS15, STT3A, ZNF484, SMU1, UTP18, ARHGAP24, KANK1, MEG8, DIS3, HFE, NUBP1, HACD3, LILRB2, PCNX1, PPP2R5C, LIAS,
RBM3, CCDC192, HOXB3, RETREG1, AOC3, TMEM158, GPR34, FEM1C, ZFAND2B, ATP6V0E1, PREPL, SP3, ANXA5, ZNF91, ODAD4, B3GALT6, PRKD1, COPG2, SURF4, KIAA1143, POMP, TET2, TRAM2, COL8A1, MFHAS1,
MKLN1, ZDHHC23, S100A16, NR5A2, LPXN, FAM171A2, PDE6D, NLRP10, MYL12B, AEBP2, CD164, FGFR4, EHD1, MSR1, ATP9A, TUBA1A, ERBIN, TANK, D2HGDH, TOPORS, MPPE1, EIF2S3, PHLDB1, PANK2, TM6SF1,
TBC1D12, LILRB1, TLE4, POLR1C, GIMAP6, TRIM7, SYCP2L, FBLN7, PON3, TP63, PI4K2B, SLC6A19, C1D, CHML, CNOT6L, NCF1, SPCS2, TPBGL, H3C15, SLC43A3, ARL14EP, PAM, SORBS1, MMP3, TLCD1,
VIM, MARK1, ANKRD10, IVNS1ABP, HK1, ABCB1, VMA21, BCLAF1, LY96, RPS6KA3, PARP4, GNG10, TOR1A, GRB2, ADK, COPB2, SF3B1, KIF5B, VSIR, MIPOL1, PSMD11, UGT1A7, CACNA2D1, CCDC136, SLC47A2,
CA14, PPP2R5E, TM9SF1, RPL13, EMC10, SLC49A4, FAAP24, KLK1, CHD1, HSD3B7, S100A4, MAGEB1, CAB39, NPTN, MVP, BEX1, UBE2W, RPL19, IGF2BP2, ATRNL1, MXD4, GSN, PFKP, NR4A2, MMP16,
VRK1, COX8A, PPIG, EPS8, HSPA2, MRPL3, MED1, CASK, ENO2, PDGFRA, MOGS, UGDH, SMC5, ZNF408, TEAD4, MOB1B, WDR47, SSR4, FBXL17, TGOLN2, GOLT1B, KCNQ5, AGPAT4, ENTPD5, PDLIM4,
RHOA, TMEM62, AOPEP, MS4A4A, AGMO, IFI27, GNAI3, LMBRD1, RPL26, ATF3, MACF1, ASAP1, SCN7A, ST8SIA1, LILRB5, IGKC, INPP4A, KLHL5, SHH, ENPP3, CAMK1D, PABPC3, PRKCI, CTSS, RPL31,
LRRC52, VMP1, PLIN2, SLC71A2, GID8, SIRT7, TMEM178B, ZFAND2A, RMDN3, RPL7A, WASF1, USP22, RPS14, SEL1L, PITPNM1, DNAJC22, STUB1, TUBB6, FKBP1A, ATF2, ARFIP1, OPN1LW, IRF5, SMG1, SERINC5,
PTP4A1, CD80, RPL22L1, PSMB4, DPAGT1, SBSN, NOTCH3, UGT1A10, LYVE1, MPHOSPH6, ETF1, CXCL3, PAK2, MAN1A2, NAV3, TAGLN2, LPGAT1, DPP3, SERPINB8, IDH3B, WNT5A, SH3D19, CCNG2, ZNF729, SLC25A17,
MAGEB2, MORC1, NOLC1, LILRA1, SYNPO2L, HNRNPCL1, SRPK2, CDKN1A, PURB, EWSR1, TMEM191B, MYSM1, CCNY, LIMS1, PNP, UCK2, ZNF622, PBDC1, HACL2, AFF2, EFHD2, SHC4, CDKL2, PHYHD1, MTPN,
APMAP, RPL15, MTOR, GMFG, ABCB7, TMEM179B, RGS10, RPSA, MCL1, FIBIN, CTDSPL2, RPS6, MAP4K3, USO1, WDFY1, MICALL1, METTL9, PRSS12, CR1, ZNF770, UBFD1, IL33R, ECI2, NIBAN2, LGALS3,
CCT3, CBR3, MYH1, ANKRD2, LY6H, NGEF, SLC47A1, RPL18A, ARF3, CTTN, FXYD5, RBP4, MIR4435-2HG, NECTIN3, WTAP, LCP1, TVP23C, P2RX4, ZBED3, PLK1, PRRC1, CNRIP1, STRN, IST1, RHPN2P1,
AKR1B10, FNIP2, COG6, LMAN1, GOLGA3, PRUNE2, CALU, SMPDL3B, S100A6, PRRX2, OTULIN, LANCL1, EDNRB, MESD, LPP, SULF2, EMP3, PPIB, GNA13, CLMN, ACER3, ALCAM, OLFM1, LHCGR, ARPC3,
GPATCH2, SCIN, GLG1, DNAJB9, ANXA2, IL7R, SLC22A4, TOP2B, ROCK1, TMEM250, SPCS3, PDIA6, ST13, NOP53, SLC16A7, NOL3, INTS6, SF3B6, PAX7, ARF6, CILK1, TPSAB1, ZRSR2P1, MPP1, BMX,
PPP1R12B, MAP3K5, HTRA3, EDEM1, COTL1, OSBPL3, MAGEE1, DHCR24, RAPGEF4, IPMK, ANAPC1, DENND4A, FAM171B, ADCY5, CENPP, PPIA, MUSTN1, SLC11A1, SCARB2, ACBD3, PRKAR2B, MORF4L1, RPL6, LILRA4, FAM241A,
TEC, CNTNAP2, CYP4B1, TACC1, SLC7A7, AHR, RPS4X, DNAJC8, SEH1L, ANP32B, GLRX3, E2F8, NXN, PIGM, ZDHHC24, PPP1R14B, ACTA2, FLNC, UGT1A6, CCT8, SLAMF6, CHMP1B, NCF1B, CAMK2D, MTMR11,
MITF, LPAR4, CD36, TBCA, B3GNT2, LTBP1, ATP6V0C, UVRAG, SLC39A6, CCN3, ZRSR2, GLI3, POLR1D, FCER1G, ENTPD1, PTBP3, COMMD6, HNRNPCL2, ZEB2, NGDN, NUBP2, CXCL2, TOMM70, ZNF600, DCUN1D5,
BOK, RPS27A, PANX1, UBE2E2, WASL, TM9SF3, CFAP36, RPS15A, ARHGAP44, TCP1, SLC35D1, CGGBP1, LSM3, KLHL41, WDR26, SEC11C, KDM5B, TWF1, TP53INP1, TUBA1C, EIF4E, PRKAR1A, PPARG, DBNDD2, SGMS2,
CAPN2, DERL2, SOAT1, MAPKAP1, SLC1A4, MFSD6, TRPC1, HPF1, RPS5, TBC1D20, EDARADD, RHPN2, HTATSF1, MAN2C1, ZC2HC1A, ETNK1, BET1L, CRIP1, ADIPOQ, HEXB, ASAP2, PICALM, CHRNB1, H3C14, PTGFR,
AVPI1, KHDRBS1, MFGE8, SLC9A6, ACTR2, FKBP15, EDA2R, ST13P5, SLC35F5, MTDH, CD53, REEP5, VPS35L, PPP6C, NELFE, CPA3, GK5, ABCC5, U2SURP, SLC35E4, H2AC4, PON2, LHFPL4, DENND5B, ATG101,
HABP4, FGF7, SDC2, SMIM7, PSMA1, DAD1, FBLN2, SEMA3A, PTPRC, ACOT9, RBX1, TIMD4, TRIM25, RPL36AL, TMPO, CCND3, COG1, RASA3, ADPRH, MT1X, ITGB2, PSMD5, WRAP73, UBE2L3, RNF217,
PRKCH, HNRNPA1L3, AP4B1, STX4, CCNI, LMCD1, TMX1, PABPC1, CNNM2, ZNF493, TMEM132A, PIGX, RBBP7, NFKBIA, INAFM2, ZFX, ECE1, ANAPC7, LRRC3B, RAN, DTNA, ABCG2, LDLRAD3, PNRC2, NIBAN1,
CCN2, KLHL40, HAGH, TMEM234, EPHX4, ACOT1, TSPAN17, BRWD1, LRRC8B, CCPG1, VPS29, GCSAM, PAXIP1, NPC2, DDHD2, APH1A, TMEM176B, PRKG1, SLC44A1, RPL23A, COASY, PCMT1, PREP, SLCO5A1, NUP50,
TCN2, SNRNP40, PABIR2, ANXA4, MARCHF1, H3C2, GAB4, STX5, RTN4, CA13, ZDHHC14, NUCLEOLIN, HSPB8, IFI27L2, ENY2, ASAH1, NOCT, METTL15P1, KLHL23, SCYL2, CTPS2, CHRDL2, TVP23C-CDRT4, ARPP19, BSCL2,
SNRPA1, XBP1, RNGTT, GET4, UGT1A5, COX7C, CWF19L2, TJP2, SP1, RAP1B, TP73, NUDT14, TRDN, KLHL30, RPS17, FARP1, LRRC28, CTSC, PTPRG, HS2ST1, KIF1B, KIF5A, SYNPO2, H3C13, DHDDS,
PPM1E, NCF1C, DPH3P1, CSNK1A1, MYDGF, TLK2, OGA, TBC1D15, NANS, OPN1MW2, UAP1, BACH2, EIF4H, GABARAPL1, EDNRA, ALOX5AP, TTL, ST13P4, CWC22, VPS37C, HEXA, NEU2, IL20RB, SF3B2, TMEM208,
OCRL, GZF1, SACS, PRKCZ, DAPP1, UGT1A8, CYP51A1, GPM6B, IMP4, EFEMP1, B9D2, WASF2, CTBP2, ARL5A, S100A13, CMKLR1, WDR13, TMBIM1, TNXA, PTTG1IP, TRPS1, PARP3, DIAPH1, EPC1, NT5C,
E2F2, SLC66A2, LRP4, CTSZ, PAPOLA, TRIP12, FZD5, TBC1D1, CYRIB, PDCD4, AHNAK, TASP1, PTRH1, MANF, GCA, CNKSR1, KALRN, GABBR1, PLXDC2, SEPTIN8, ATP6AP2, STAM2, NPM1, PRKCB, SNX6,
RPL11, NDFIP1, SESN1, DAPK2, PROS1, HNRNPK, DMXL2, RAB31, PSMD14, CADM1, CREM, CTXN3, H3-3A, HSP90B1, RGS19, SNX13, ERI1, MYRIP, PTHLH, USP9X, CEP170B, TOR1AIP2, ZNF107, RHOC, CD109,
SYT1, CNOT6, G6PD, PGAM1, OPN1MW3, SERPINE1, CD81, ANXA11, SRSF10, PGM5, HACE1, EVI5, MRPL41, KPNB1, FEZ1, RPS27, ZWINT, FYN, POPDC1, LENG9, TTYH2, PPP2CA, CCL21, IL18, VPS13A,
NOTCH2, CFH, TAL2, XPO1, PLAU, THRSP, MPEG1, SGTB, PSD3, PPP2R1B, ADH1C, CAMSAP2, TNFRSF12A, RAPH1, DDX21, ADH1A, EGLN3, MAP1B, VWA8, BICD1, IFT122, STRN4, IK, INIP, PDE2A,
CLCA4, MAP4, SLC16A2, RBMX, GUSB, CR1L, MYO5A, TNIK, UNC50, PTX3, CTNNA1, PRSS29P, TNS3, PF4, RFX5, WWTR1, MICU2, HIGD1B, BCDIN3D, SRXN1, TUBB4B, ADH1B, RPS26, SEPTIN5, TGFBR2,
MDFIC, MYH10, UNC13B, SESTD1, GAS6, PIK3CB, ATF7IP, CRK, UBE4A, TSC22D1, RAP1BL, ANK2, DNAJB11, PTGER1, YAP1, PDXDC2P, HTATIP2, ANKS1B, STAU2, ANO6, MMP10, FES, CERS6, MYOM3, NPNT,
TNFAIP3, CDC27, ATP8B1, NRXN2, TMEM168, FAM120C, ZNF268, ATRX, ARL4C, MPZL3, SGCB, MYL12A, USP9Y, SAR1A, COA8, KRCC1, C1QA, TM9SF2, MIS18A, VKORC1L1, FAS, CLPTM1L, SGIP1, ZNF208, SLA,
COPG1, HSPA1L, RPS27L, CPSF6, GALNT7, TRIM33, SCN3A, QPCT, ABHD4, IGKV4-1, LYZ, MLIP, TPSB2, CANT1, MGAT4A, KIF18A, BZW2, FCHSD2, ACTN2, WDR1, CYRIA, LILRA3, IFT22, CCDC85A, CSF2RB,
IL17RA, RACK1, FST, ADM, PLEKHA5, ID2, STMND1, SLC35A2, MRAS, WLS, CD163, SLC23A3, YWHAE, YPEL4, NHP2, MXRA7, MAPRE2, EEF1G, SYNJ1, ZNRF2, PAK1, DACT1, UBA52, TNFSF13B, IL6R,
RPL30, CLN8, APP, CD1D, P4HB, SEMA4B, COX7A2L, CDHR4, PLP2, TMEM183A, TTC39C, FCN2, RPL7, SEPTIN7, CALR, VASN, ZZZ3, DYNC1LI2, DCX, RPL29, CMTM6, NMT2, RPS16, RPS29, PYHIN1,
TNPO1, C1QTNF7, MACO1, NIPSNAP3B, GLRB, PRDX4, LIN9, PTAR1, DHX15, PDPK2P, MADD, ACO1, HNRNPC, EPCAM, SLC25A24, TLN1, NCS1, HSF2, DNPEP, ZNF451, TPPP3, RPL36A, CDC42, COX6A1, RBM14-RBM4,
INPP4B, ARHGEF3, EID2, MTMR9, IDH1, PROSER2, CABLES1, GASK1B, RABGGTB, GNA14, COL19A1, TCEA1, SPTSSA, TCEAL7, SOX11, AGPAT3, FAT1, CCT2, ADCY6, FIP1L1, ZMIZ1, MINPP1, COBLL1, NT5ELP, HNRNPA3,
PTDSS1, KRT8, CAPRIN1, CETN3, IGHA2, PLPP1, PACSIN3, TMEM216, ENOX1, ARPC5, PPP1R12A, LILRA6, ERN1, RUNX1, SMAP1, NFATC2, ENKUR, ZBTB21, MKRN3, INMT, HNRNPU, HPR, ANXA2P2, FOXP1, PTPN2,
CKLF, EMC7, MKNK2, HSPB7, OPN1MW, ABHD13, IQCH, PTEN, UGT1A9, PLEKHA1, RPS13, CXCL13, SMARCD2, LYRM4, CX3CL1, RBM10, OSMR, MS4A6E, PKN1, PLEKHA3, PRICKLE1, NSF, TCAF1, GDI2, NT5DC1,
ST6GALNAC4, SH3TC1, CRISPLD1, FNDC3A, SZRD1, TBL3, HCFC1R1, DEGS1, CD86, AMPD3, EID1, FAM177A1, MED6, UBXN4, RAB15, SEC61G, PITPNB, TNFAIP6, NCKAP1L, RAB13, CSF1R, AGAP1, SSR1, POLR3C, GLDC,
UGT1A4, TCTN3, PLCXD3, CD44, ZNF136, CHODL, GAS2L1, VEGFD, FKBP1C, VIRMA, GPRC5B, TBCC, HNRNPA2B1, RPL27A, AZIN1, RAB1A, BMP2K, SNX22, MATR3, SKAP2, PRDM8, EVI2A, CLTA, RRAD, ASPN,
KCNT2
